Organism: Homo sapiens
Source: Enrichr library LINCS L1000 Chem Pert
Set type: genes differentially expressed after treatment with a drug or compound
Resource: https://clue.io/

Up-regulated or higher (49):
ACSBG1, ACSF2, ADCY9, ADK, ALG12, ARHGAP33, ARHGAP35, ARMC6, ATRAID, C1orf35, CELF2, CLDN15, CNPPD1, CPN2, CREB1, CREBBP, CTTN, CYP51A1, DGCR6L, DNM1L, DPT, EDEM1, EHD2, EIF3A, EN1,
GMNN, GNAT1, HUNK, HUS1, ID4, IL22RA1, ITGB5, ITIH4, KCNMA1, KRT31, LGR4, LMO4, MAPKBP1, MPP3, PPFIBP2, PPIA, PPP1CA, QKI, RAC2, RASGRF1, RETSAT, TBX10, TFEB, TM9SF1

Down-regulated or lower (70):
ACTB ADGRB3 ADRB2 AGL ANKRD36BP2 ANXA5 APEH ARPC2 ASB1 ASRGL1 ASS1 ATP2B2 ATP6V1D ATXN7L1 AURKA AZGP1P1 BCAT1 BTC C10orf95 C6orf62 CACNA1I CCL19 CCL5 CD7 CD86
CDK10 CDK14 CDK2 CES3 CFLAR CHERP CIAO3 CRYZL1 DAXX DICER1 DNAJC4 DNAJC9 DNTTIP2 DUSP3 ECEL1 EHMT1 EIF1AX EPHA3 ESRRA ESS2 GFI1B GNPDA1 GRIN2C GTF2E2 HDGFL3
HEBP1 HLF HLTF HNRNPH2 HTATSF1 MYL9 NOP14-AS1 OXCT1 PARP2 PTK2B RETREG2 SATB1 SKIC2 SLC27A3 SNCA SPX STAT5B STMN1 STX1A ZC2HC1C

Set: CPC014 A549 24H-isotretinoin-10.0
